Organism: Homo sapiens
Source: BioGRID ORCS
Library: Avana (CRISPRn, knockout, Cas9)
Format: Pool, negative selection
Genes scored: 17670
Analysis: CERES
Hit criterion: Score.2 (FDR) < 0.05
Study: Meyers RM (2017), PMID 29083409

Hits (2075):
RAN, EEF2, SNRPD1, POLR3A, EIF2S1, CDC123, SNRNP200, RUVBL1, PSMB3, PSMA6, SMU1, WEE1, KPNB1, PSMA1, YARS1, RPL12, POLR2L, PSMA3, ATP6V1B2, PHF5A, LSM2, SARS1, GINS2, DBR1, NEDD1,
CCT3, COPB1, CDK7, RPS29, PDRG1, PSMD14, PSMD7, RPL37, MASTL, ETF1, ESPL1, POLR2J, DYNLRB1, NARS1, SNRPF, SS18L2, PRPF19, RPS20, RPS13, SNRPA1, POLR1C, PAFAH1B1, KIF11, BUB3, PCNA,
VPS25, RABGGTB, ATP6V0C, POLR2E, CDC45, UTP4, POLR2I, TRMT112, SF1, RPS11, RPL4, RPS6, UBL5, LRR1, MAK16, PUF60, SF3A1, POLR3B, RBM22, SPC24, ATP6V1F, DNAJC17, FAU, POLR2B, SNRPB,
AIRIM, MMS22L, DPAGT1, FARSB, RPL14, YRDC, CLNS1A, CHEK1, RNGTT, COPA, HNRNPK, RPL27, DDX56, TXNL4A, RPL23, AARS1, COPB2, CDK1, RPS17, ANKLE2, TOP2A, SNRPD2, RACK1, RRM1, METTL16,
ALG11, PFDN2, UBTF, PRPF8, RRM2, PSMA2, UTP15, RPL18, KARS1, OSGEP, POLR3H, LTO1, RPA1, CARS1, SBDS, RPL7, TRAPPC3, SRSF3, PSMB5, RPS16, DDX49, PPWD1, PRELID1, EIF3A, DDB1,
TRNT1, WDR43, RPL11, TSR1, RPL8, ECD, MTBP, XAB2, ANAPC11, SDE2, RFC2, SRP54, CDC16, LYRM4, WDR18, COPG1, POLD3, TBC1D3C, DONSON, VCP, TUBGCP2, CIAO3, ZPR1, TBCB, PRPF38A,
TARS1, CDCA8, POLE2, DTL, EIF1AD, ATP6V1A, RPLP2, XPO1, RPL19, CHAF1B, WDR82, MED30, NAA50, POP5, EIF3I, SRSF2, TBC1D3H, NCAPG, GUK1, MED8, NSF, SNRPE, SAE1, DTYMK, RFC3,
INTS11, RCC1, HARS1, SF3A2, RPS15A, POLR1A, SF3B3, HNRNPH1, PELP1, RUVBL2, SF3B4, MCM5, PRIM1, INTS3, ATP1A1, YJU2, POLR2A, ARL2, CSNK2B, RNPC3, SPOUT1, RPS9, CDC23, PLK1, ZMAT2,
PSMB4, DHX37, RPP21, RABGGTA, NFS1, RPL3, PRPF31, BRF2, NUDT21, RPS24, SEC61A1, CCT4, LSM8, PSMA5, PSMB6, TIMM10, SNRNP25, XRCC6, SEC13, HAUS5, SNW1, PRPF6, GTF2B, IMP4, CIAO1,
MED11, PPP2R1A, PRC1, MTREX, SLC39A7, SOD1, U2AF1, RPL32, RBM8A, TRAPPC1, WDR55, RPL24, RPL10A, ALDOA, ZNHIT2, RBM14, MYC, AURKB, DYNC1H1, SPC25, CWC22, RPS28, TRAPPC4, GINS1, EIF3G,
TONSL, MED22, EIF3CL, CKAP5, RPS8, SUPT6H, ORC6, SRSF7, BUD23, UBA2, POLR3K, DYNC1I2, HSPA9, NIP7, CDC20, CENPK, FBL, QARS1, PMPCA, MARS1, ELP5, SF3B5, MIS18A, MCM7, USP5,
EIF2B2, EXOSC8, ANAPC4, CHMP4B, CRCP, GGPS1, RPL18A, GPN2, BIRC5, TCP1, HNRNPC, DHX15, HAUS1, PDCD11, ELOB, DHX8, DDX10, EIF3E, TRIAP1, DDX55, BUB1B, CDC27, ISCU, FEN1, RSL24D1,
POLR3F, CDC5L, CDC7, DHDDS, BUD31, GAPDH, EFTUD2, GEMIN5, NOP56, DCTN6, CHD4, ATP2A2, INTS9, RBM25, HYOU1, RPA3, CENPN, PWP2, SNAPC5, RPLP0, ELL, NUTF2, MED17, BMS1, RPN1,
NUF2, CENPW, SGO1, CPSF3, PFDN6, CTCF, CPSF4, SNRNP70, LONP1, PSMA7, PMPCB, RPAIN, EIF3D, SNU13, POLE, RRP12, WDR74, RPL31, NRDE2, CPSF2, RPL5, LSM7, URB1, COPS6, GRB2,
SRSF11, DAD1, RAE1, RPL9, PSMA4, NEDD8, TOMM22, RPS23, ADSL, POLD1, TINF2, CLP1, SEH1L, CIAO2B, PCBP2, SNRPG, CPSF1, SNAPC2, THAP1, TNPO3, CHMP2A, NDC80, MCM2, NCBP2, IK,
SFPQ, ATP6V1E1, WDR77, ZNF830, RPL35, TAF6, FOXD4, RPS25, CHERP, PRMT1, EIF3M, GPN3, NIFK, LUC7L3, GINS4, DCTN5, POLR2D, ECT2, ANAPC2, RPS27A, RPS12, COG3, NUP85, SRP14, PAK1IP1,
RPS19, DUT, SNAPC1, EPRS1, NOP16, ELP6, ZBTB11, SCFD1, EIF5, U2AF2, RPA2, ZMAT5, RPS14, TTC27, SUPT5H, SMC2, ACTL6A, SYS1, PPP1R12A, HEATR1, WDR75, TIMELESS, UTP20, EXOSC4, CHMP6,
NOC3L, MMS19, EIF4A3, CRNKL1, HSPA5, CDT1, KRI1, PSMC6, ERH, PSMB7, THOC7, MVK, MTOR, SLU7, YKT6, SRBD1, DHX33, COPS3, NOP10, ACTR2, MCM6, SNRNP27, ARMC7, GTF2A2, RNMT,
ABCE1, COPS5, SMG6, TUBG1, ATP6V0B, NOP2, SBNO1, CNOT3, NOL10, TUT1, RAC1, PSMD3, RPL27A, RFT1, PPA1, ARCN1, PSMG4, MAD2L2, PDCD2, ATP6V1G1, CCT2, WDR7, VMA22, NUP93, IARS1,
RPP40, SSRP1, CHAF1A, NUP133, SLC7A6OS, RPS3, CCT8, RRS1, RSL1D1, CDK9, NELFB, WARS1, DDX41, ALG2, TOMM40, CMTR1, WDR12, HDAC3, CAPZB, NUS1, GTF2E1, BYSL, PRMT5, HNRNPU, POLR2C,
RPL26, PMF1, PYROXD1, SACM1L, POLR2K, TXN, TMA16, GSPT1, SHQ1, NAT10, PLK4, IMP3, DDX47, PSMC1, EIF4A1, SRP72, RPL7A, USP36, TAF1C, RPL17, PRPF38B, GPN1, NOL9, SSU72, PSMB2,
MRTO4, HSPE1, CDC6, SNRNP35, PRELID3B, LSM3, GTPBP4, CSE1L, SOD2, RBMXL1, TRRAP, SYMPK, HINFP, RACGAP1, TRAPPC11, FCF1, RPP14, RTCB, ANAPC1, YARS2, WBP11, RPL15, CNIH4, DDX54, MIS18BP1,
CDIPT, BANF1, AFG2B, NOP58, TUBB, WDR3, RPS18, SEC61G, VHL, SNAPC3, ALG1, ELP3, TOP3A, NOC4L, MDN1, SUPV3L1, INTS4, RPL23A, MED4, CCND1, SRRM1, CFAP298, DDX24, PSMD13, PSMD6,
NVL, TRAPPC8, ALG14, PREB, ILF3, KANSL3, RPL37A, CRKL, XRN2, EIF3B, DDX23, POLR2F, EXOSC2, NACA, BRIX1, SMN2, MAT2A, CENATAC, PAM16, NOL6, DNM2, TAMM41, SRSF10, NHP2, PCID2,
TBCC, PHB2, VMA12, CHCHD4, EIF4E, WDHD1, INCENP, HSPD1, KIF23, SASS6, GEMIN6, NAA15, ATR, EIF2B3, COPZ1, USPL1, CDC42, TRAPPC5, NMD3, PPP1R8, TPI1, RIOK1, BORA, SAP18, EEF1A1,
NRF1, SMC3, RPL36, AFG3L2, PSMC3, PPP1R10, RAD21, SF3B1, UTP3, VPS28, PSMD4, EXOSC5, AHCTF1, KRR1, MNAT1, ZC3H8, DHPS, RAD9A, ISY1, PES1, RMP64, PPP6C, DDX42, NCBP1, RFC5,
UFD1, DMAP1, CDCA5, TRAIP, PGD, KIN, NDOR1, GTF3A, PPP1R11, CTDP1, SEPHS2, PSMC4, PAXBP1, SNRPC, VARS1, UBE2I, PLRG1, PTK2, THOC5, URI1, POLA2, WDR5, DARS1, MCM4, MED1,
ZNF207, UPF2, NCKAP1, NOP14, NAPA, PSMD11, SNRPD3, ILF2, POLR1B, ACTR6, CCNH, EXOSC6, AP2M1, ACO2, UBR4, KIF18A, HMGCS1, TSPYL5, DPH3, RTF2, RPP30, WWTR1, PSMD1, PI4KA, MRPL21,
HAUS4, RBM39, RIOK2, SF3B2, NUP205, SF3A3, COPS8, SENP6, GARS1, POLR2G, HSD17B12, BRD4, PCF11, GNL2, TUBGCP4, METTL14, MARS2, BRF1, RANGAP1, NPLOC4, EIF1, CLTC, TANGO6, TLN1, THG1L,
MED6, RPS15, BANP, PHB1, ABCF1, WNK1, TPX2, PTPN23, CSTF3, GET3, PELO, ACTR1A, NLE1, TFRC, NOB1, TSG101, MCM3AP, PABPN1, TAF7, UBA52, PCBP1, PSMC5, NUP43, PPAN, RBM19,
RRP7A, ACTR8, IPO7, ATP6V1D, H3C15, VIRMA, GRPEL1, TARDBP, DNAAF10, GTF3C6, RPLP1, RBM28, TSEN2, DDX18, GBF1, COPE, XPO5, PKMYT1, SAP30BP, COASY, EXOSC10, PPIL4, IPO11, PRPF3, SMG1,
H2BC11, TTI1, TAF5, RAB6A, IARS2, MVD, COPS4, POLR2H, TMED2, SPDL1, OIP5, MED26, TAF2, CDC37, TIMM44, ATP6V1H, HAUS6, TTI2, NUP160, SNAP23, SPCS3, EMC3, NUP155, SPRTN, DDX11,
CDC73, SNAPC4, RPS3A, TBCA, MAD2L1, DDOST, RPAP1, THAP11, EIF4G1, DDX51, FARSA, AURKA, EXOSC7, POLR1H, CEP131, UBE2N, ELAC2, VRK1, POLR1F, ZNF559, YEATS4, SMNDC1, ARGLU1, RPF2, SLC7A5,
POLD2, NUBP1, KAT8, HSCB, GTF2E2, HNRNPM, ALDH18A1, NSA2, CCAR1, HNRNPL, AP2S1, EP400, INTS1, EBNA1BP2, ZNG1B, PABPC1, LARS1, MRPS21, POTEG, RBM17, KTI12, C19orf25, PPP4C, CSTF1, MPHOSPH10,
FERMT2, PAF1, CACTIN, CCT5, PPP1R7, GTF2H1, SNF8, RPL13, CHTF8, PGS1, GMPS, PPP1R2, NCAPD2, EIF3F, RBBP6, GPS1, ATP6V1C1, AFG2A, NUP98, LSM4, ITGAV, XRN1, PPP1R15B, PSMC2, ESS2,
TIMM9, METTL3, ST20-MTHFS, SRSF1, ZNHIT3, XRCC5, EIF5A, DDX20, EIF2B1, TBL3, NPAT, ARIH1, MCMBP, LSM5, EIF3H, AHCY, ATP5F1D, SUPT16H, FNTB, ERCC2, RBM48, RPS2, RGPD6, HYPK, PDAP1,
CUL1, TSEN54, BOP1, TPR, TMED7, RPL38, RPL34, UPF1, UQCRH, UNC50, RBBP4, GTF3C2, NOM1, SART1, HAMP, RRN3, KRABD5, LETM1, CHMP7, LSM6, ATRIP, PPIE, DSN1, TUBGCP3, CUL2,
GMPPB, TICRR, SNIP1, ELP1, WDR70, TMEM258, AK6, SF3B6, ATF4, POLR3E, RARS1, MED9, TAF8, GALP, GTF2H4, SRP19, CENPT, MSTO1, STX5, AQR, TMED10, GRWD1, ROMO1, FAM86B1, CINP,
EFL1, EAF1, GET1, LSG1, ATP5F1B, METTL1, NUBP2, RPE, FAM25G, RPN2, MED18, GNB1L, TIMM13, SYF2, RPL6, MYBBP1A, CCT6A, HAUS3, RNF4, CDC40, TTC4, TOPBP1, HAUS8, SART3, STX18,
FMC1-LUC7L2, TBCD, TP53RK, UTP23, TUBGCP5, HSPE1-MOB4, EXOC3, KATNB1, EIF6, RPAP2, ZBTB35, NUDC, CCNK, MCM3, CEBPZ, TRMT5, CCDC174, RPS7, MED7, TTC1, UTP18, PTPA, PKM, PGAM1, UBE2L3,
NXF1, KCMF1, DHX16, TUBA1C, NUP88, MRPL33, GINS3, MAGOH, NUCLEOLIN, RTRAF, MRPS11, EMC7, EIF2B4, RTTN, SRFBP1, CCNA2, MRPL4, POLR1E, TCOF1, ANKRD20A2P, PSMD2, PRPF4, CIAPIN1, SMC6, CTNNBL1,
PWP1, PMVK, GOSR2, ZNF492, ATP5MF, RBBP5, CYCS, MRPS16, NSMCE1, PXN, EEFSEC, NMNAT1, BUB1, MFAP1, TOMM20, KDM2A, PIK3C3, YBX1, COG2, IFITM3, CMPK1, NSMCE3, FAM32A, DDX59, THOC3,
RINT1, SKP1, MTPAP, ILK, ARPC3, PFDN1, EXOC4, EEF2KMT, HMGCR, WDR24, FDXR, MED21, PSMG3, TIPIN, NOL12, NOP53, RIC1, POLR3C, YAE1, NRBP1, PNN, VPS41, ELMO2, GNL3, FAF2,
ARPC4, UQCRFS1, STRAP, UBC, VPS13D, DOLK, RAD51, RBM42, TELO2, INTS7, LSM11, GPX4, H2BC13, TIMM29, TFIP11, UBA3, TAF10, RRP1, THOC1, MIS12, H2BC14, DICER1, AQP7, NUP35, OR4F4,
MRPS5, STRN, ZCRB1, NDUFS5, ORC1, SRP9, CLASRP, SEM1, DDX21, POLR3D, MOCS3, ORC5, NAA20, KDM8, PPP2CA, ATP5F1E, TMED8, MRPS23, LINC03124, RPS27, ACIN1, U2SURP, MRPL34, URM1, SEC62,
NUP62, PSMB1, MRPL49, JAZF1, GTF2A1, ATP5F1C, MRPL10, H2BC4, FBXO5, VMP1, NDE1, UBAP1, VPS51, RPS5, ACTR10, RPL36AL, NAE1, CENPC, KLC2, EPN3, DOHH, OSTC, TUBB8, GAK, ITGB7,
SNUPN, NELFA, PPAT, RPAP3, EXOC5, SRP68, TTK, DCTN2, GEMIN4, STIL, SUGP1, NCAPH, PSTK, ATP5ME, DNAJC8, NFYC, EWSR1, CCDC59, NOTCH2NLA, EIF4B, TERF2, RBAK-RBAKDN, RPTOR, TPT1, EEF1G,
ANAPC5, HMGN2, GNPNAT1, MRPS35, RCL1, SMG5, IPO13, RBBP8, NAF1, GTF2H2C, ZSCAN20, RPL7L1, SPCS2, DDX6, OR1J1, HJURP, NBPF3, RAD51D, UBE2M, CFL1, MEPCE, RRP15, GGTLC2, ANLN, BNIP1,
LRRC37A3, CHCHD1, BCAR1, RPS21, MRPL16, MRPL57, CRLS1, SPTLC2, CDK11A, PSME1, LTV1, MFN2, PTPN11, RPIA, HSP90B1, NCOA4, CENPA, POP1, ARHGEF7, FNTA, ADAR, MRPL45, RPSA, ADSS2, UBE2G2,
USP37, MRPS22, CHMP5, DNAJA3, ARFRP1, 729574, TBCE, DHX9, ZCCHC9, FDPS, ESF1, RAD17, NUP214, WTAP, DDX19A, IFITM2, SLC35B1, DIMT1, TEDC1, OR1D2, SAMM50, PSMD8, TICAM2, CYC1, SETD1A,
MRPL12, SKA3, RPL30, MRPS6, SEPSECS, NOL7, NDUFAB1, NOLC1, TFB2M, NMT1, GTF2F2, GFER, ETFB, ELP2, GJA3, MRPS14, LCE1C, TOR2A, DNAJC11, PHAX, H2AX, BCL2L1, NAPG, RPS19BP1, HARS2,
CTR9, MLST8, NOC2L, TFAM, ADAT3, CWF19L2, EXOSC9, NSMCE2, ALG1L1P, AGAP6, NOP9, BUD13, CENPE, AGAP5, DR1, NKAPD1, PRPF18, SON, ANAPC10, TGS1, LENG8, REV3L, VEZT, UFM1, PPARGC1B,
TSFM, WDR1, DHFR, TKT, POP7, BCLAF1, TXNRD1, EMC1, METAP2, ATP6V0D1, SUMO2, COX6C, MEN1, SMC5, TUBGCP6, ZNF574, MRPL15, ITGB5, TACC3, SDHC, MED28, ISG20L2, COX5B, TARS2, NFYB,
CCDC86, ATXN10, DENR, SRSF6, SRRT, PRKRIP1, NELFCD, SRPRA, MRPS27, CFLAR, PTPMT1, BRK1, MED20, MRPL43, CFAP20, TOP1, AARS2, SRF, KAT5, MRPL13, AAMP, DCTN3, KRTAP5-7, CSNK1A1, OR5K2,
SLC25A26, SSBP3, RPF1, RHOQ, C9orf78, SEC63, BDP1, CHORDC1, RPL17-C18orf32, SCAF1, ZNHIT6, NUP54, MBTPS1, XRCC3, USP39, URB2, UPF3A, UXS1, NAA25, DHX36, WDR33, MRPL27, PYM1, MED29, RNF14,
GPHRA, PI4KB, SLC25A10, PTAR1, ALYREF, SMARCB1, FXN, ACTR3, RFC4, VARS2, CDAN1, COG7, RNF8, EIF2B5, GOLGA6A, WDR25, PPP1CB, MRPL53, ELP4, KDSR, HIRA, CPSF6, NAA35, SNRNP40, PRPF40A,
PSD4, GYS1, TPP2, GFM1, RMI1, ZFP36L1, NBEAL1, TRMT61A, SLC3A2, MRPL39, H2AC13, MRE11, C19orf53, FIP1L1, ZNF816-ZNF321P, RNPS1, STRIP1, PTCD3, MIOS, RANBP2, INTS5, MZT1, TUBA1B, DNTTIP2, NOPCHAP1,
YY1, ATIC, TAF1A, PPA2, NUCB1, CYFIP1, SNRNP48, LARS2, GEMIN7, RSRC2, MRPL55, TIMM22, TPRKB, GABPA, LSM10, ZNF317, SYT1, NOL8, RPP38, PNPT1, COQ4, FOSL1, TAF1B, NUP107, NBAS,
PRORP, RHEB, SDAD1, TMX2, H3C13, MYO1H, BARD1, NR2C2AP, ANAPC13, TBL1XR1, SRPRB, CNN2, NPM1, COG4, GPI, CLSPN, DROSHA, NUP153, DNAJC9, SFSWAP, ANAPC15, TEX10, ZNF468, ARF1, OR2T3,
AATF, HEMK2, KANSL2, POT1, GTF3C5, GGNBP2, DCPS, SPATA31A6, IPO9, WDR46, C3orf38, BCS1L, NDUFB4, NSL1, PPAN-P2RY11, SARS2, TMEM184A, HOXD13, BAP1, MRGBP, ERCC3, COA7, MRPS24, LRPPRC, RAD51C,
CNOT1, ZNG1C, AAAS, FPGS, CAMLG, STARD7, RPL28, ATXN7L3, ZNF253, BRCA1, SKIC8, PDCL, BRCA2, UTP6, ZW10, YJU2B, BCAS2, MRPL14, VPS45, CWC27, PPIL1, CWC25, PAICS, OST4, LIAS,
TBC1D3B, NPEPPS, ANKRD11, GTF2H2, GTF2H3, ZC3H18, OR11H1, CFD, ISCA2, MRPS10, EARS2, GPATCH1, CTPS1, PLA2G10, DCTN4, UTP11, RPL29, CRACD, RAB10, SNRPB2, MOG, HLA-C, EXOC7, ATL2, SPTSSA,
GTF3C4, MRPL41, CTU2, CADM4, TERF1, SHOC2, PRDM10, PFDN5, SEC61B, CENPX, PPY, PPIL2, OGDH, NELFE, H2BC6, SMC4, SDHAF2, ZNF763, DCLRE1B, ASNS, ZNF335, PPM1E, PTBP1, CENPS, TUBA1A,
CFDP1, TMSB10, INS, EXOSC3, ALG8, EIF2S2, ASB4, CENPH, COX5A, LSM12, USF2, DDX1, GSTT2B, FLII, CHLSN, RABIF, ARPC2, EIF5B, RICTOR, ICE1, NCAPD3, ARMH3, ABT1, IMPDH2, DDX27,
TEAD4, AKIRIN2, OR1E2, MYADM, RNF5, KCNC3, ZNF676, ICE2, SDHD, CRIPTO, ZDHHC17, FSAF1, ARRB1, USP8, WDR4, RARS2, SYVN1, ING3, PPRC1, YTHDC1, OR2M3, MRPL18, POP4, FNBP4, SLC7A8,
NCAPG2, SURF6, PRKRA, ZNF254, H3-3A, DIDO1, NOL11, OLFML3, MRPS12, DIS3, GAR1, CBX1, TRA2B, EEF1B2, COG6, PRRC2A, NDC1, MRPS18B, CPNE7, PPIA, ADAT2, PFN1, EGLN2, NUDT4, PPP1CA,
DNM1L, ZFP90, ESCO2, CCT7, PGM3, OR8D1, PDE4DIP, QRSL1, CEP192, DAP3, DDX39B, DNAJC19, SSB, OR1J4, CEP43, PFAS, TFDP1, TSLIG3B, DPM1, EXOC8, KRTAP4-2, CNOT9, ACTR1B, OR7A17, RNF168,
SEC16A, AASDHPPT, UTP25, ENO1, SRCAP, EXOSC1, SARNP, WSCD2, COX15, EIF4G2, GART, MRPL17, RNF20, TAF1D, RFC1, TSEN34, UBE2S, SLC25A3, FGFR1OP2, NFKBIE, POU5F1B, SEPHS1, COX17, COX10, KANSL1,
MRPL32, COX7C, CHGA, CHMP1A, NOS1AP, CXCL14, SSBP1, CBLL1, NPB, DRAP1, CTAGE9, CHMP3, WASHC3, RCC1L, PNKP, FRG2, TXNL4B, TM9SF2, CERT1, E4F1, GSDMA, PDPK1, LSP1, MANF, DBF4,
RAD52, SOS1, MRPL28, ZFR, GLE1, HMGB1, DPY19L2, NUP58, RBX1, MRPL35, PNO1, GCN1, CRYGB, UBA5, FGF10, C1D, CREBBP, VPS33A, DLG1, RHOA, H2AC12, CEP68, ORC3, PSMG1, UQCRC2,
NDUFB8, PDCD6, RGP1, LIPT1, YTHDF2, PKN2, OTOP1, NAMPT, TADA3, DPM2, DHODH, GTSE1, PLEKHN1, GET4, SLC9B1, GOLGA8K, MRPL36, SETD2, UQCRC1, WDR36, HMGA1, ARID3A, RAC3, NDUFA8, MED10,
FARS2, FAM120A2P, DCTN1, TWNK, MRPL19, VPS35, LAMTOR2, THAP12, GRAMD1A, BRD2, DDX46, COG1, COPS2, NUMA1, YPEL5, GMNN, PGPEP1, MRPL54, PARS2, CAP1, MRPS26, H2AC20, GTF3C1, NDUFA11, MRPS25,
MRPL38, VPS54, WDR62, PDCD5, PFDN4, SETDB1, EIF3J, ORC4, FASTKD5, SDHB, NDUFB9, MMACHC, CCDC106, ZNG1E, POLE3, UQCRB, LURAP1L, DDX52, ZNF382, ARID2, ATP5MC1, CENPP, MRPS18C, EDAR, ATP5PB,
VPS29, ZBTB17, COQ2, TIMCC, XYLT2, TRPV3, NUDCD3, VPS52, ZFC3H1, STK11, WDR83, CCDC144A, C1orf216, GAB2, NDUFB6, VCL, DSCC1, SYT15, TNNT2, MRPS7, ZNHIT1, DDX19B, KIF20A, PABPN1L, RPS10,
YEATS2, BTBD9, PC, ACLY, KLHL11, CPAP, WBP1L, TRAPPC13, MKNK1, CRK, TRIM49C, DERL2, PPIH, SDHA, UBE2D3, MST1, H2AC8, METAP1, OPA1, MTG2, RFK, ZNF407, LEMD2, OR4F21, ZNF236,
NSUN4, COG8, GPAT2, NDUFB7, ZFP69B, ACHE, GRSF1, H2AC7, SPDYE2, H2BC3, KNL1, NDUFS3, CUL7, TRIP13, PSMD12, ZC3H13, DSCR4, SRRM2, METTL17, H2AC6, GTF3C3, ZC3HC1, MCRS1, SLC10A7, HS6ST1,
RBM4, CDK6, UROD, NDUFAF7, DMRTA2, PRP4K, OVOL2, ZNF442, BBLN, ARGFX, LIN52, MED25, BTF3L4, SDC1, CAMKK2, MRPS9, INTS15, CTBP2, SLMAP, COG5, HGF, BRPF1, EXOC1, TBP, LCMT1,
PEX1, TAF12, PISD, CLCC1, ATP5MG, RTF1, IPO5, MED27, OGFR, LAMTOR4, MRPL46, DLST, DLD, HECTD1, POLE4, IYD, GLMN, USH1G, STAT5A, TIPRL, CDK12, UCHL5, IDI2, SLBP, ABHD11,
INTS14, MINDY2, PCYT1A, HSF1, MDC1, RPUSD4, RRP9, ACOT12, TFPT, TOX4, RPL41, UBALD1, DEK, CCNL1, KPNA6, WBP1, PABIR1, COA5, ZNF133, NDUFB3, IFT70A, OR7D4, ANKS6, RYR1, CHTOP,
COA6, ZNF14, RBM33, RNASEH2C, IBA57, VPS18, POLR1G, KCNJ4, RRP36, LCN10, LRRC37B, RAB5C, DPPA5, RNASEH2A, ALG6, SLC38A7, VTI1B, MRPL51, CCDC9, SLAIN2, USP18, POLRMT, MRPL23, TNNT1, LINC02875,
EXT2, SYT5, ZEB1, PALM2AKAP2, ZNF680, AURKAIP1, ARMC6, NAGLU, MRPL37, MRPL20, RAD54L, ARPC4-TTLL3, EMC4, MARK2, RPRD1B, TIMM23, PCDH1, GTF2F1, APC, RSAD1, NDUFB2, RPUSD3, CDRT15P3, HCRTR1, ZRANB2,
KRT18, MTHFD1, IGF1R, GPR17, H2BC10, EDC4, DOCK7, SSR1, ERICH6B, SET, H2BC15, SIN3A, NPHS1, RNF123, DGCR8, UBXN4, FDX1, FRG1, NBPF11, SLC6A17, INO80, MZF1, KXD1, KRTDAP, VSIG10L,
RBSN, NUFIP1, CHP1, DIAPH1, YJEFN3, CDC26, ZNF593, MAPKAP1, MPRIP, TRMT10C, DNMT1, RAB11A, JMJD6, USE1, TCERG1, OR4S1, TNFAIP2, GANAB, MRPS2, GATAD2A, KNTC1, UBQLN4, FOXD4L6, FAM133B, FMO1

Screen: Cell-essential genes in COV504
To identify gene hits at an FDR < 0.05, ORCS estimated FDRs for the CERES Avana dataset using customized gold-standard positive and negative sets of genes. The custom positive set included genes essential in at least 90% of cell lines in both the CERES Avana dataset (PMID:29083409) and the 10 lines included in Bertomeu et al. (PMID:29038160). The custom negative set included genes essential in zero cell lines from one of the two datasets and in <=10% of the other dataset.
Cells: COV504 (Ovarian Cancer Cell Line)
Setup: Timecourse, 21 Days
Phenotype: cell proliferation
